# CPC006 TYKNU 6H-BRD-K92317137-10.0

Organism: Homo sapiens
Source: Enrichr library LINCS L1000 Chem Pert
Set type: genes differentially expressed after treatment with a drug or compound
Resource: https://clue.io/

Up-regulated or higher (127):
- PHGDH (phosphoglycerate dehydrogenase)
- ATP5F1D (ATP synthase F1 subunit delta)
- FBL (fibrillarin rRNA 2'-O-methyltransferase)
- SLC5A6 (solute carrier family 5 member 6)
- GDI2 (GDP dissociation inhibitor 2)
- VWA7 (von Willebrand factor A domain containing 7)
- SIRT3 (sirtuin 3)
- TLCD3A (TLC domain containing 3A)
- KIF5C (kinesin family member 5C)
- HLF (HLF transcription factor, PAR bZIP family member)
- HNRNPAB (heterogeneous nuclear ribonucleoprotein A/B)
- LAP3 (leucine aminopeptidase 3)
- CARMIL1 (capping protein regulator and myosin 1 linker 1)
- MPIG6B (megakaryocyte and platelet inhibitory receptor G6b)
- ATP11A (ATPase phospholipid transporting 11A)
- ASPA (aspartoacylase)
- CFH (complement factor H)
- FGF5 (fibroblast growth factor 5)
- ZNF862 (zinc finger protein 862)
- CACNA1I (calcium voltage-gated channel subunit alpha1 I)
- ARL6IP1 (ARL6 interacting reticulophagy regulator 1)
- COPZ2 (coat protein complex I subunit zeta 2)
- CCL25 (C-C motif chemokine ligand 25)
- NQO2 (N-ribosyldihydronicotinamide:quinone dehydrogenase 2)
- CCR9 (C-C motif chemokine receptor 9)
- ERG (ETS transcription factor ERG)
- NR0B2 (nuclear receptor subfamily 0 group B member 2)
- CLDN7 (claudin 7)
- AKR7A2 (aldo-keto reductase family 7 member A2)
- CCDC59 (coiled-coil domain containing 59)
- ATP2C1 (ATPase secretory pathway Ca2+ transporting 1)
- ANKRD36BP2 (ankyrin repeat domain 36B pseudogene 2)
- PTK2B (protein tyrosine kinase 2 beta)
- ASAP2 (ArfGAP with SH3 domain, ankyrin repeat and PH domain 2)
- CDIP1 (cell death inducing p53 target 1)
- ADH5 (alcohol dehydrogenase 5 (class III), chi polypeptide)
- CST8 (cystatin 8)
- KIR2DS3 (killer cell immunoglobulin like receptor, two Ig domains and short cytoplasmic tail 3)
- HSP90B1 (heat shock protein 90 beta family member 1)
- CCHCR1 (coiled-coil alpha-helical rod protein 1)
- ARHGEF3 (Rho guanine nucleotide exchange factor 3)
- ADAMTS7 (ADAM metallopeptidase with thrombospondin type 1 motif 7)
- APOO (apolipoprotein O)
- ITPR1 (inositol 1,4,5-trisphosphate receptor type 1)
- RNGTT (RNA guanylyltransferase and 5'-phosphatase)
- HOXA1 (homeobox A1)
- DERA (deoxyribose-phosphate aldolase)
- KPLCE (KPRP N-terminal and LCE C-terminal like protein)
- CEP72 (centrosomal protein 72)
- ISG20 (interferon stimulated exonuclease gene 20)
- FSCN1 (fascin actin-bundling protein 1)
- LOXL3 (lysyl oxidase like 3)
- AGBL5 (AGBL carboxypeptidase 5)
- C5 (complement C5)
- EPOR (erythropoietin receptor)
- ADIPOR1 (adiponectin receptor 1)
- MELK (maternal embryonic leucine zipper kinase)
- ARHGAP33 (Rho GTPase activating protein 33)
- NOTCH1 (notch receptor 1)
- ATP2B3 (ATPase plasma membrane Ca2+ transporting 3)
- FAIM (Fas apoptotic inhibitory molecule)
- PRCP (prolylcarboxypeptidase)
- SPEN (spen family transcriptional repressor)
- SMYD3 (SET and MYND domain containing 3)
- BCLAF1 (BCL2 associated transcription factor 1)
- APOE (apolipoprotein E)
- HTR5A (5-hydroxytryptamine receptor 5A)
- MPC2 (mitochondrial pyruvate carrier 2)
- NABP1 (nucleic acid binding protein 1)
- ZNF586 (zinc finger protein 586)
- ARHGAP28 (Rho GTPase activating protein 28)
- MRPL11 (mitochondrial ribosomal protein L11)
- ZC3H7B (zinc finger CCCH-type containing 7B)
- ATP5MJ (ATP synthase membrane subunit j)
- ABCA5 (ATP binding cassette subfamily A member 5)
- BPESC1 (blepharophimosis, epicanthus inversus and ptosis candidate 1)
- APPBP2 (amyloid beta precursor protein binding protein 2)
- ADARB1 (adenosine deaminase RNA specific B1)
- IL4R (interleukin 4 receptor)
- CAPN10 (calpain 10)
- SMC1A (structural maintenance of chromosomes 1A)
- ESR1 (estrogen receptor 1)
- DICER1 (dicer 1, ribonuclease III)
- ARID1A (AT-rich interaction domain 1A)
- REEP5 (receptor accessory protein 5)
- CALU (calumenin)
- AURKA (aurora kinase A)
- FOXC2 (forkhead box C2)
- HNF4G (hepatocyte nuclear factor 4 gamma)
- DPYD (dihydropyrimidine dehydrogenase)
- NR3C1 (nuclear receptor subfamily 3 group C member 1)
- AKR1B1 (aldo-keto reductase family 1 member B)
- ATXN2L (ataxin 2 like)
- CREM (cAMP responsive element modulator)
- PRKAG2 (protein kinase AMP-activated non-catalytic subunit gamma 2)
- RHOV (ras homolog family member V)
- EMC7 (ER membrane protein complex subunit 7)
- VPS26C (VPS26 endosomal protein sorting factor C)
- ARHGAP26 (Rho GTPase activating protein 26)
- TAF4 (TATA-box binding protein associated factor 4)
- DPM2 (dolichyl-phosphate mannosyltransferase subunit 2, regulatory)
- ATP13A3 (ATPase 13A3)
- B4GALT4 (beta-1,4-galactosyltransferase 4)
- FAM149B1 (family with sequence similarity 149 member B1)
- APOOL (apolipoprotein O like)
- HERC6 (HECT and RLD domain containing E3 ubiquitin protein ligase family member 6)
- FOXJ2 (forkhead box J2)
- BBX (BBX high mobility group box domain containing)
- CDH6 (cadherin 6)
- HSPH1 (heat shock protein family H (Hsp110) member 1)
- DYNC1LI1 (dynein cytoplasmic 1 light intermediate chain 1)
- C11orf71 (chromosome 11 open reading frame 71)
- KIF18B (kinesin family member 18B)
- GTF2E2 (general transcription factor IIE subunit 2)
- CD44 (CD44 molecule (IN blood group))
- UTP14A (UTP14A small subunit processome component)
- LMF2 (lipase maturation factor 2)
- EN1 (engrailed homeobox 1)
- FLJ42627 (uncharacterized LOC645644)
- ARHGAP35 (Rho GTPase activating protein 35)
- SLC14A2 (solute carrier family 14 member 2)
- CHD8 (chromodomain helicase DNA binding protein 8)
- NOX4 (NADPH oxidase 4)
- CTBP1 (C-terminal binding protein 1)
- EDEM3 (ER degradation enhancing alpha-mannosidase like protein 3)
- CMAS (cytidine monophosphate N-acetylneuraminic acid synthetase)
- PHKB (phosphorylase kinase regulatory subunit beta)

Down-regulated or lower (74):
CAPRIN1, ADGRE5, CALM1, DYRK1B, AGPAT1, HHLA1, GABBR2, HSPA1A, CCDC40, CLTCL1, ETF1, FADS1, HUS1, NAV2, IL13RA1, ANKRD34C, FOXG1, TACC2, GNPDA1, HGF, ARHGEF17, EID1, GZMK, SCARB1, IL16,
USP15, ANGPT2, ADAM28, NALF2, CAPNS1, AAK1, CMPK1, TRMO, CCDC33, LSR, KIAA0509, HAB1, INPP5B, AKAP13, ASCC3, MVB12B, ELF5, LAGE3, BCKDHB, TANC2, DTX2, FCER2, SLC25A14, EAF2, C2,
TMEM132A, CPNE3, IL17RB, ASB4, LMX1B, ARIH2, IL27RA, AP2B1, JMJD6, TALDO1, PPIC, FOXD2, BAD, BCL6, PHKA1, ACOT7, STAT5B, DUSP1, ADRA1A, BTRC, BAIAP3, KAZALD1, JHY, ATP6V0C
